TRMT61A
Homo sapiens, CM4AI KOLF21J CRISPRi Gene Perturbation Atlas, Harmonizome

Up-regulated genes (286):
FXYD2, FAM111A, WDR64, SLCO2B1, LDLRAD1, APOL6, CPA3, SAXO3, CARD9, LRRTM1, CYP26A1, SLC25A31, SSTR5, SLC6A20, CNOT7, RPL32, PRSS55, TEX52, LIPE, PPIAL4H, APOA2, IER5L, NDST4, LOC122526780, C6orf52,
FOLR1, DCAF4, C12orf71, FAM163A, TBX15, ATOH1, DTX1, EDN1, VCX3B, LOC124901449, AZIN1, DLX4, NUDT12, FRMD7, UXT, C13orf46, OPTC, CYP4A11, ZPLD1, CTNNAL1, KRT77, LRRC32, ALPK2, CMPK2, PRDM15,
ADGRG3, CD226, TUBB8, NPIPA9, DENR, ACY3, OPRL1, LMX1A, CRACDL, ACTN1, KLK11, SPDYE4, H2AC21, NPAS4, MRPL37, OR6J1, OSTF1, RGS8, CHRNA6, OR8A1, ZIC4, AGXT2, RHAG, ACVR1C, PNLIPRP1,
ENPP6, RPL28, SMIM38, PSD2, P2RY13, UTS2R, PI16, FOXS1, CD34, MAGEA11, SPDYC, USB1, GMFG, CD48, ST14, STRC, ROBO4, MAP4, MAJIN, ACR, ADAM11, ABCG8, FAM174B, SARS1, MGAM2,
UROS, MAP1LC3C, C1QL2, SLC25A11, GLRA3, OR2AG2, PEG10, P3H4, LTB, LYVE1, UBA7, ZNF429, NEUROD1, ETV3L, CDK6, PNLIPRP2, L2HGDH, TAT, DHX30, CELA1, SPDEF, RSPH4A, SLC2A2, C5orf46, VTCN1,
FBXO47, KCNE4, BSX, CYP2E1, ENPP3, PRR22, DAO, TM4SF1, DNASE1L2, ZNF436, RPLP2, TMEM106C, TMDD1, CCDC42, TRIM62, CD1C, NOP2, CLEC4C, GOLT1B, NOP9, EEF1D, IFI6, NAA10, SAMD11, SPINK4,
ACKR1, ADRB1, MCCD1, OSBPL6, TEX19, MT1G, ODAPH, TBC1D21, C3orf22, AADAT, PCK2, OR2AG1, YPEL3, LRRC74B, ACAN, KCNF1, SCNN1G, STC2, F7, VWC2L, BLNK, ADGRG1, MSX2, CLEC6A, F5,
ELOVL3, SCRT1, OR2A1, UBA52, GOLGA8R, TARM1, UPK1B, WFDC6, MT1X, POM121, DIS3L, FCHO1, IL18R1, BCCIP, DIPK1C, DNASE2, TMEM271, CD14, RAD51AP2, STMN4, ZCCHC12, SPRING1, CFHR4, OLIG2, ACSM2B,
SLC17A9, SLC22A11, HNF1B, GREM1, CTSS, ZNF25, GBP6, FXYD3, ALOX15, PHF1, MS4A12, FAM90A12, SPNS2, PF4V1, YBX3, LYZ, RPS8, LGALS9, CFAP97D2, ETV2, AKR1B10, TRPC5OS, IGFL4, GRIN1, GPBAR1,
TAS2R13, CNR2, ATXN3, SMIM17, EDN2, USP26, ABHD15, CHIA, NMUR2, BCO1, BTK, NUTM2F, IER3IP1, ANKRD34A, ZPBP, NIPSNAP3B, GNAZ, TREML1, RNF183, TCL1A, KLK15, KDM4D, C11orf96, DMBX1, LILRB3,
CEBPE, WNT7B, C19orf67, DRC1, GBP4, SIAH3, SQSTM1, FAM131C, SPHKAP, CHTF8, PAX2, TEAD2, RIN1, LRRC55, TNFRSF9, MPL, TRIM28, C3AR1, RPL35A, UBE2L5, RGCC, XCR1, CD300E, TEKT5, OR52P1,
OTUD6A, C1QL3, ZNF257, VBP1, TPSB2, ENO3, CD63, YARS1, RBL2, LSM11, ACRBP
